Set: GSE115421 Rosiglitazone P1 Hs Adipocytes
Species: Homo sapiens
Database: Enrichr library Diabetes Perturbations GEO 2022
Study: GSE115421
Set type: genes differentially expressed in disease samples or models against controls
Resource: https://appyters.maayanlab.cloud/#/Gene_Expression_T2D_Signatures

Up-regulated or higher (164):
AGBL4 AMER2 ANGPTL7 ANK1 ANKRD34C ANKRD55 ARVCF ASCL2 B3GNT6 B4GALNT4 BPIFB2 CALCR CALML6 CAPN14 CATSPER4 CCDC169-SOHLH2 CCL16 CD53 CD5L CD79A CDRT4 CES3 CHRM3 CHST5 CLDN19
CLEC17A CLIC5 CMTM5 CNKSR1 CNTNAP4 COMTD1 COX6B2 CPO CXCR5 CYP1A2 DEGS2 DGKB DYDC2 EGFL8 EIF3CL ELF5 ELFN1 ENAM ERICH6B ERMN ERVMER34-1 EVA1B FABP6 FAM184B FAM229A
FAM78B FBRSL1 FBXO43 FCRL2 FIBCD1 FSCN2 GABRA3 GABRG2 GALNT8 GATA1 GBP6 GMFG GOLGA6C GOLGA8M GPR35 GPR78 GRIP1 GSG1L HCN4 HLA-DOA HMSD HOXB5 HSFX2 IL32 IQCJ-SCHIP1
KCNN2 KCTD4 KLHL34 KRT13 KRT26 KRT36 LAMC3 LEFTY2 LINGO4 LMTK1 MAGEL2 MALRD1 MCOLN2 MIXL1 MOGAT3 MS4A4A MS4A6A MYH1 MYH6 MYL3 NOD2 NRXN2 NXPH2 ONECUT3 OSCAR
OTOF P2RX1 PARVG PCDHA13 PDE2A PGAM2 PHACTR3 PHLDA2 PIGR PIK3R2 PIK3R5 PLA2G10 PLEKHN1 PPM1N PPP1R14A PRH1 PRIMA1 PTPRN2 REG1A RELL2 RHEBL1 RLN1 RNASE13 RORC RSPH4A
RTBDN RUMY3 SAPCD1 SCG3 SH3TC1 SHC2 SLC28A1 SLC5A10 SMCO3 SNX15 SOX7 SPATA22 ST20-MTHFS STYK1 SYT13 TBC1D26 TBC1D3K TDO2 TIFAB TLDC2 TMEM176B TNFRSF11A TNFSF12-TNFSF13 TP53TG3D TPO
TPTE TREX2 TRPM1 TTC23L TULP1 UBXN10 UGT1A6 UNC5CL VWA1 VWA7 WFDC11 ZNF511-PRAP1 ZNF716 ZNF729
